# CPC019 MCF7 24H-BRD-K67090983-10.0

Organism: Homo sapiens
Source: Enrichr library LINCS L1000 Chem Pert
Set type: genes differentially expressed after treatment with a drug or compound
Resource: https://clue.io/

Up-regulated or higher (132):
- HOXB8 (homeobox B8)
- ADH5 (alcohol dehydrogenase 5 (class III), chi polypeptide)
- LHCGR (luteinizing hormone/choriogonadotropin receptor)
- FOXC2 (forkhead box C2)
- CAPRIN1 (cell cycle associated protein 1)
- NAXD (NAD(P)HX dehydratase)
- CD163 (CD163 molecule)
- GTPBP8 (GTP binding protein 8)
- COLGALT2 (collagen beta(1-O)galactosyltransferase 2)
- IL21R (interleukin 21 receptor)
- KCNAB1 (potassium voltage-gated channel subfamily A regulatory beta subunit 1)
- DNAJB4 (DnaJ heat shock protein family (Hsp40) member B4)
- AKR1C3 (aldo-keto reductase family 1 member C3)
- CCNA2 (cyclin A2)
- OSBPL7 (oxysterol binding protein like 7)
- CD3E (CD3 epsilon subunit of T-cell receptor complex)
- DTX2 (deltex E3 ubiquitin ligase 2)
- CFH (complement factor H)
- FGFR4 (fibroblast growth factor receptor 4)
- BHLHE40 (basic helix-loop-helix family member e40)
- ANAPC5 (anaphase promoting complex subunit 5)
- DICER1 (dicer 1, ribonuclease III)
- CHN2 (chimerin 2)
- DBP (D-box binding PAR bZIP transcription factor)
- PTK2B (protein tyrosine kinase 2 beta)
- FERMT2 (FERM domain containing kindlin 2)
- HSP90B1 (heat shock protein 90 beta family member 1)
- EOLA1 (endothelium and lymphocyte associated ASCH domain 1)
- AKT3 (AKT serine/threonine kinase 3)
- CDC20 (cell division cycle 20)
- ATXN2L (ataxin 2 like)
- KIF17 (kinesin family member 17)
- CLU (clusterin)
- MARS1 (methionyl-tRNA synthetase 1)
- ALPG (alkaline phosphatase, germ cell)
- PECR (peroxisomal trans-2-enoyl-CoA reductase)
- KLK13 (kallikrein related peptidase 13)
- COPS7B (COP9 signalosome subunit 7B)
- IL1R2 (interleukin 1 receptor type 2)
- GAPDH (glyceraldehyde-3-phosphate dehydrogenase)
- APOE (apolipoprotein E)
- INVS (inversin)
- CARD10 (caspase recruitment domain family member 10)
- ARTN (artemin)
- BNIP3 (BCL2 interacting protein 3)
- ID4 (inhibitor of DNA binding 4)
- CARMIL1 (capping protein regulator and myosin 1 linker 1)
- CLN3 (CLN3 lysosomal/endosomal transmembrane protein, battenin)
- NUSAP1 (nucleolar and spindle associated protein 1)
- INO80B (INO80 complex subunit B)
- AMACR (alpha-methylacyl-CoA racemase)
- ADAR (adenosine deaminase RNA specific)
- RASGRF1 (Ras protein specific guanine nucleotide releasing factor 1)
- PPP2R5D (protein phosphatase 2 regulatory subunit B'delta)
- ZNF586 (zinc finger protein 586)
- CEP68 (centrosomal protein 68)
- DSG2 (desmoglein 2)
- AGRN (agrin)
- ANK2 (ankyrin 2)
- ACHE (acetylcholinesterase (Yt blood group))
- MIF (macrophage migration inhibitory factor)
- GAR1 (GAR1 ribonucleoprotein)
- RBM6 (RNA binding motif protein 6)
- ASIC2 (acid sensing ion channel subunit 2)
- CGREF1 (cell growth regulator with EF-hand domain 1)
- TM4SF1 (transmembrane 4 L six family member 1)
- ARHGEF3 (Rho guanine nucleotide exchange factor 3)
- PPIL2 (peptidylprolyl isomerase like 2)
- DCK (deoxycytidine kinase)
- ENSA (endosulfine alpha)
- ARHGEF18 (Rho/Rac guanine nucleotide exchange factor 18)
- DPM2 (dolichyl-phosphate mannosyltransferase subunit 2, regulatory)
- AKIRIN2-AS1
- PKLR (pyruvate kinase L/R)
- COPS8 (COP9 signalosome subunit 8)
- CACYBP (calcyclin binding protein)
- ADCK2 (aarF domain containing kinase 2)
- USP14 (ubiquitin specific peptidase 14)
- ACTL7A (actin like 7A)
- ADCY9 (adenylate cyclase 9)
- GTF3A (general transcription factor IIIA)
- CRYGB (crystallin gamma B)
- B3GNT3 (UDP-GlcNAc:betaGal beta-1,3-N-acetylglucosaminyltransferase 3)
- CRYGC (crystallin gamma C)
- NTRK1 (neurotrophic receptor tyrosine kinase 1)
- CD81 (CD81 molecule)
- ANGPT2 (angiopoietin 2)
- BMAL1 (basic helix-loop-helix ARNT like 1)
- CNDP2 (carnosine dipeptidase 2)
- POGLUT2 (protein O-glucosyltransferase 2)
- ECE2 (endothelin converting enzyme 2)
- NOTCH1 (notch receptor 1)
- FRMPD4 (FERM and PDZ domain containing 4)
- PPP1R14B (protein phosphatase 1 regulatory inhibitor subunit 14B)
- KDM4C (lysine demethylase 4C)
- CD40 (CD40 molecule)
- RNF34 (ring finger protein 34)
- ATP6V0E1 (ATPase H+ transporting V0 subunit e1)
- CCDC144A (coiled-coil domain containing 144A)
- TBC1D9 (TBC1 domain family member 9)
- IPO9 (importin 9)
- ERVMER34-1 (endogenous retrovirus group MER34 member 1, envelope)
- FBXO24 (F-box protein 24)
- DECR2 (2,4-dienoyl-CoA reductase 2)
- DLEC1 (DLEC1 cilia and flagella associated protein)
- HLF (HLF transcription factor, PAR bZIP family member)
- GPD2 (glycerol-3-phosphate dehydrogenase 2)
- SHC1 (SHC adaptor protein 1)
- MIA2 (MIA SH3 domain ER export factor 2)
- ATP6V0A1 (ATPase H+ transporting V0 subunit a1)
- YME1L1 (YME1 like 1 ATPase)
- UBE2J1 (ubiquitin conjugating enzyme E2 J1)
- ATF2 (activating transcription factor 2)
- DUSP26 (dual specificity phosphatase 26)
- ADCYAP1 (adenylate cyclase activating polypeptide 1)
- IDUA (alpha-L-iduronidase)
- DYNC1LI2 (dynein cytoplasmic 1 light intermediate chain 2)
- CAV1 (caveolin 1)
- BNC2 (basonuclin zinc finger protein 2)
- CLN8 (CLN8 transmembrane ER and ERGIC protein)
- GHR (growth hormone receptor)
- PDK3 (pyruvate dehydrogenase kinase 3)
- DENR (density regulated re-initiation and release factor)
- ABCF2 (ATP binding cassette subfamily F member 2)
- JAG1 (jagged canonical Notch ligand 1)
- KLHL26 (kelch like family member 26)
- CEP85 (centrosomal protein 85)
- CHRNA2 (cholinergic receptor nicotinic alpha 2 subunit)
- PLS1 (plastin 1)
- HESX1 (HESX homeobox 1)
- FSHB (follicle stimulating hormone subunit beta)
- INSL6 (insulin like 6)

Down-regulated or lower (21):
- AGER (advanced glycosylation end-product specific receptor)
- AMBN (ameloblastin)
- ARL1 (ARF like GTPase 1)
- ASAH1 (N-acylsphingosine amidohydrolase 1)
- ATRN (attractin)
- CPNE6 (copine 6)
- DDX19A (DEAD-box helicase 19A)
- DNTTIP2 (deoxynucleotidyltransferase terminal interacting protein 2)
- DUSP4 (dual specificity phosphatase 4)
- EIF4EBP1 (eukaryotic translation initiation factor 4E binding protein 1)
- IFNA2 (interferon alpha 2)
- IFT22 (intraflagellar transport 22)
- LPGAT1 (lysophosphatidylglycerol acyltransferase 1)
- PDE4DIP (phosphodiesterase 4D interacting protein)
- PMS2P5 (PMS1 homolog 2, mismatch repair system component pseudogene 5)
- PTPN21 (protein tyrosine phosphatase non-receptor type 21)
- RFX5 (regulatory factor X5)
- RPS6 (ribosomal protein S6)
- TGFBR2 (transforming growth factor beta receptor 2)
- UBE2L6 (ubiquitin conjugating enzyme E2 L6)
- UBE3C (ubiquitin protein ligase E3C)
